FDXACB1
Homo sapiens, Harmonizome dataset CM4AI KOLF21J CRISPRi Gene Perturbation Atlas

ferredoxin-fold anticodon binding domain containing 1. This gene encodes a protein which contains a ferredoxin-fold anticodon-binding domain which is contained in a subset of phenylalanyl tRNA synthetases. Alternative splicing results in multiple transcript variants. [provided by RefSeq, Aug 2011] (NCBI Entrez Gene Database, 91893)

Set type: gene perturbation
Association: gene-gene perturbation associations by differential expression of gene A following perturbation of gene B
Measurement: gene expression by RNA-seq

Increased expression (229):
TAS2R43, SQOR, CLCNKA, PIH1D2, PRSS51, ANKS4B, CXCL2, ASAH2, PKD2L1, PTPN22, PRRT4, GSC, ZFP3, GTSF1, LTF, TMIGD2, ALPG, DHH, FNDC8, TSHZ1, CLEC2A, CHRD, SOST, CATSPERT, CHCT1,
DMRTB1, LRRD1, P2RY2, CLRN1, KLHL33, DNAJC5G, DEPP1, GPR52, SCG2, MS4A4A, MAP3K7CL, ALB, CARD16, PRDM13, ASB15, KLRK1, TMEM72, SLC28A3, DRGX, FGF6, HBM, ATOH1, TAS2R10, ACOT12, SFTPB,
GIMAP8, ASB12, ADAMTSL2, PCDHB6, MILR1, GSX2, GJB3, AADACL3, HSD3B2, CEP295NL, HMX3, CD274, RNF17, H3-3A, PHF24, HAO2, ALDOB, PTH1R, PROP1, CSN1S1, KRT85, G6PC1, CBLIF, SPMAP1, ACKR5,
SPMIP10, SPMIP7, CIMIP2A, SMIM43, SOFU1, SPATA46, CBLN3, COL3A1, VCX3A, SBSN, CYP3A4, OR7C1, PLPP4, ERVFRD-1, DMP1, TPBGL, FGFBP1, LRRC71, ABCC12, ASB5, WNT16, SPATA22, ZNF705A, ZNF705D, PRG4,
BEST3, COXFA4L3, PPCS, EBLN1, RSPH10B2, GLOD5, TBC1D10C, GOLGA6D, TPSB2, ISL2, ZCCHC12, SST, SLFNL1, LCNL1, AZIN2, ENTPD8, ECM1, ACSM4, PRSS57, CIDEA, CEACAM16, PMP2, IGFBP1, SAMD9, CSTA,
PIP, OTP, CASQ2, CXorf58, EOMES, GOLGA8J, GOLGA8R, GOLGA8T, NLRP14, ART1, IL21, KCNA5, SCNN1B, GSTA1, B4GALNT2, SYNGR4, MOG, MOBP, GSC2, SLN, ERVV-2, ITGAX, FAM25G, SYTL5, ROM1,
GRAPL, ANKRD2, CHAD, MLC1, FGF10, TRPM8, ADGRF4, PSMA8, SMCO3, TWIST1, SLC7A4, NLRP3, DNAH8, SLC38A11, TMPRSS15, PTGES3, THPO, TMEM204, PDIA3, FBXO22, CALY, ECSCR, TRIM4, CHCHD1, CABLES2,
RTKN, SGPP1, VWA2, NIFK, METTL13, SH3BP2, VWA1, PSME2, PLAC9, GOLT1A, SCO1, SPMIP11, TAF15, HYOU1, PRDM7, NPPC, SVOP, ZNF507, NUDT6, NFAM1, TMEM151A, SLC41A3, ID2, COPS5, ATP10A,
ERFE, LSM7, USP37, NOVA1, RPS17, ZNF599, PSMD8, MT1X, TMEM177, TAF1D, CMTR1, SLC39A10, SLC16A10, DSP, BNIP2, SMS, ZNF784, GAS6, LBHD1, ZC3H15, PCDHB14, CFAP61, KLK6, IRX4, TMPRSS5,
CA2, LRRC38, SLC61A1, HMSD

Decreased expression (114):
- RNF112 (ring finger protein 112)
- APLN (apelin)
- CSMD3 (CUB and Sushi multiple domains 3)
- POMC (proopiomelanocortin)
- RASSF10 (Ras association domain family member 10)
- EBF2 (EBF transcription factor 2)
- UNC13C (unc-13 homolog C)
- PGBDF (plakoglobin binding and degradation factor)
- MUC6 (mucin 6, oligomeric mucus/gel-forming (gene/pseudogene))
- DHDH (dihydrodiol dehydrogenase)
- GYPE (glycophorin E (MNS blood group))
- CPO (carboxypeptidase O)
- FLI1 (Fli-1 proto-oncogene, ETS transcription factor)
- GGN (gametogenetin)
- ZNF804B (zinc finger protein 804B)
- SLITRK1 (SLIT and NTRK like family member 1)
- HIC1 (HIC ZBTB transcriptional repressor 1)
- TSPAN32 (tetraspanin 32)
- CSPG4 (chondroitin sulfate proteoglycan 4)
- GPRC5A (G protein-coupled receptor class C group 5 member A)
- ZMYND10 (zinc finger MYND-type containing 10)
- ANXA9 (annexin A9)
- IGFL4 (IGF like family member 4)
- GOLGA8H (golgin A8 family member H)
- LMX1B (LIM homeobox transcription factor 1 beta)
- OR2T8 (olfactory receptor family 2 subfamily T member 8)
- GPR150 (G protein-coupled receptor 150)
- LEKR1 (leucine, glutamate and lysine rich 1)
- OR2AT4 (olfactory receptor family 2 subfamily AT member 4)
- NR1I3 (nuclear receptor subfamily 1 group I member 3)
- PCDHGA2 (protocadherin gamma subfamily A, 2)
- HUS1B (HUS1 checkpoint clamp component B)
- UPK3B (uroplakin 3B)
- TMEM229A (transmembrane protein 229A)
- CALHM2 (calcium homeostasis modulator family member 2)
- SVEP1 (sushi, von Willebrand factor type A, EGF and pentraxin domain containing 1)
- MSANTD1 (Myb/SANT DNA binding domain containing 1)
- CCR6 (C-C motif chemokine receptor 6)
- SMIM29 (small integral membrane protein 29)
- NBPF8 (NBPF member 8)
- JMJD1C (jumonji domain containing 1C)
- SHLD2 (shieldin complex subunit 2)
- SRPK2 (SRSF protein kinase 2)
- ARHGEF35 (Rho guanine nucleotide exchange factor 35)
- CCND3 (cyclin D3)
- MSL2 (MSL complex subunit 2)
- JARID2 (jumonji and AT-rich interaction domain containing 2)
- TRIM41 (tripartite motif containing 41)
- LETMD1 (LETM1 domain containing 1)
- RGPD5 (RANBP2 like and GRIP domain containing 5)
- IL6ST-DT (IL6ST divergent transcript)
- MAP3K1 (mitogen-activated protein kinase kinase kinase 1)
- TTN (titin)
- NUP98 (nucleoporin 98 and 96 precursor)
- DAGLA (diacylglycerol lipase alpha)
- ERICH2 (glutamate rich 2)
- CGN (cingulin)
- SPIN1 (spindlin 1)
- VAMP5 (vesicle associated membrane protein 5)
- CC2D1B (coiled-coil and C2 domain containing 1B)
- PKDCC (protein kinase domain containing, cytoplasmic)
- MMUT (methylmalonyl-CoA mutase)
- LARP6 (La ribonucleoprotein 6, translational regulator)
- SLC46A2 (solute carrier family 46 member 2)
- CLOCK (clock circadian regulator)
- POU5F2 (POU domain class 5, transcription factor 2)
- IFI27 (interferon alpha inducible protein 27)
- NLRC5 (NLR family CARD domain containing 5)
- C6orf118 (chromosome 6 open reading frame 118)
- CLIC2 (CLIC family member 2)
- IMPG2 (interphotoreceptor matrix proteoglycan 2)
- NAV3 (neuron navigator 3)
- DPYSL3 (dihydropyrimidinase like 3)
- VPS45 (vacuolar protein sorting 45 homolog)
- INTS3 (integrator complex subunit 3)
- EPS15 (epidermal growth factor receptor pathway substrate 15)
- MORN4 (MORN repeat containing 4)
- SLA2 (Src like adaptor 2)
- NELL1 (neural EGFL like 1)
- CDH12 (cadherin 12)
- CUL4B (cullin 4B)
- ULK4 (unc-51 like kinase 4)
- C2orf69 (chromosome 2 open reading frame 69)
- DBR1 (debranching RNA lariats 1)
- PRKAB1 (protein kinase AMP-activated non-catalytic subunit beta 1)
- BOK (BCL2 family apoptosis regulator BOK)
- SLC50A1 (solute carrier family 50 member 1)
- HID1 (HID1 domain containing)
- RIN3 (Ras and Rab interactor 3)
- SLFN13 (schlafen family member 13)
- GRPR (gastrin releasing peptide receptor)
- ABITRAM (actin binding transcription modulator)
- VAPB (VAMP associated protein B and C)
- NFKB2 (nuclear factor kappa B subunit 2)
- HELLS (helicase, lymphoid specific)
- FANCA (FA complementation group A)
- WEE1 (WEE1 G2 checkpoint kinase)
- NLRC4 (NLR family CARD domain containing 4)
- COMMD10 (COMM domain containing 10)
- GPR156 (G protein-coupled receptor 156)
- SEC62 (SEC62 preprotein translocation factor)
- RB1 (RB transcriptional corepressor 1)
- PIGB (phosphatidylinositol glycan anchor biosynthesis class B)
- SGMS1 (sphingomyelin synthase 1)
- MTOR (mechanistic target of rapamycin kinase)
- SDC1 (syndecan 1)
- CR1L (complement C3b/C4b receptor 1 like)
- KPTN (kaptin, actin binding protein)
- C22orf15 (chromosome 22 open reading frame 15)
- ZIK1 (zinc finger protein interacting with K protein 1)
- TCEAL7 (transcription elongation factor A like 7)
- PLGRKT (plasminogen receptor with a C-terminal lysine)
- KMT2C (lysine methyltransferase 2C)
- KCNJ2 (potassium inwardly rectifying channel subfamily J member 2)
